Organism: Mus musculus
Source: Enrichr library RNAseq Automatic GEO Signatures Mouse
Set type: genes differentially expressed between conditions of a GEO RNA-seq study

Up-regulated or higher (250):
Abhd14b, Abi1, AC139131.1, Actb, Adra1d, Adra2b, Agap2, Akap13, Akirin2, Aldh1b1, Ankrd23, Ankrd63, Ap2b1, Ar, Arf3, Arhgap39, Arhgef25, Arhgef28, Arl15, Arpc2, Arpc5, Arrdc4, Asic3, Atp2b1, Atp5f1d,
Atp6v1g2, B3gnt2, Baiap3, Bcr, C030005K15Rik, Cacng8, Calhm5, Camkv, Ccdc74a, Ccnd1, Cdc42se1, Cdh24, Cfap100, Chrm5, Chst1, Cmtm8, Cmya5, Cnih2, Cntnap5c, Col25a1, Col4a1, Cotl1, Cpne6, Cpne7, Cpne8,
Crym, Csnk1a1, Csnk2a1-ps3, Cttn, Ctxnd1, Dgkz, Dlgap3, Dnah9, Dock9, Dok4, Dusp19, Dusp6, Dyrk2, E2f3, Efna3, Elob, Epha6, Ephb3, Epyc, Errfi1, Fadd, Fancd2os, Fibcd1, Fkbp1a, Fkbp1b,
Fkbp8, Foxb1, Foxp1, Fras1, Gabra5, Galnt16, Galnt3, Galntl6, Gga1, Gins2, Gm10145, Gm10220, GM10849, Gm13301, Gm13314, Gm15240, GM17732, Gm21680, Gm34583, GM43796, Gm6863, Gpc1, Gria1, Grin2a, Grin2b,
H3c15, Hspa1a, Insm1, Insyn1, Iqgap2, Iqschfp, Kat2a, Kcng2, Kcnip2, Kctd1, Kctd6, Kdm4b, Klhl1, Klk8, Krt73, Ksr1, Large1, Ldha, Lgals4, Lmo1, Lmo7, Lrp10, Lypla2, Mapk8ip1, Mas1,
Mast3, Matn2, Mchr1, Mdga1, Me3, Med24, Mgat4b, Mims2, Mink1, Mki67, Mlf2, Mmd, Mmp17, Morn4, Msrb1, Mtcl2, Myo5b, N4bp3, Nhsl1, Nin, Nipa2, Nkain3, Nnat, Nptx1, Nptx2,
Nptxr, Npy, Nr3c2, Nup93, Ociad2, Olfml2b, Opcml, Otogl, Parp1, Pcdh1, Pde1a, Per2, Pfkl, Pkp2, Plat, Plk2, Plxna1, Ppm1e, Ppp1r9b, Ppp4r4, Prkcb, Prkcg, Psmb2, Pgf, Ptk2b,
Ptprg, Ptprn, Ptprs, Pxn, Pycr2, Rab8b, Ralgds, Rap2b, Rasgef1a, Rasgrp1, Raver2, Rgs14, Rhot2, Rnf112, Rnf128, Rnf150, Rtn4rl1, Sap18b, Scube1, Selenow, Sema3e, Serpina3n, Sez6, Sh3rf1, Sil1,
Sipa1l3, Slc17a7, Dda1, Slc24a3, Slc25a29, Slc9a2, Smarcd3, Smpd3, Snca, Snd1, Snrnp25, Spink8, Spry3, Sptbn2, Sstr4, St3gal2, Stim2, Stpg1, Stra6, Stum, Styx, Sulf2, Susd6, Synm, Tada3,
Tafa5, Tars3, Tbata, Tgfb2, Thsd4, Tle3, Tmem158, Tmem8b, Tmt1a, Tpbg, Ttc34, Ube2g2, Usp20, Usp46, Usp5, Vxn, Wnt2, Wscd2, Zdhhc14, Zeb2, Zfhx4, Zfp189, Zfp462, Zfpm1, Zswim6

Down-regulated or lower (250):
Tmem164, Adcy8, Mxi1, Gm13378, Gm18875, Rasgef1b, Ubxn2a, Ppargc1a, Gpr68, Tacr3, Ca10, Sh2d3c, Rims4, Pcsk1, Slc30a2, Vill, Dzank1, Khdrbs2, Glce, Kcnb2, Cabyr, Chrna4, Fut9, Npsr1, Acer2,
Dcx, Slc13a3, Cobl, Prkg2, Gls2, Tox, Rims3, Mapk4, Myoc, Bglap3, Kcnj12, Osbpl1a, Alx4, Gabrg1, Smyd2, Crhr1, Slc8a3, Fancf, Plcxd2, Cdh20, Gpr153, Ppm1k, Pcdhb19, Arhgap26, Vwa5b2,
Pals2, Hsd11b1, Gm16485, Sparcl1, Pgap1, Tecta, Grm7, Prkacb, Fads6, Gjb6, Gucy2g, F3, Klhdc8a, Pcdh15, Gpat3, Unc13c, Plcd3, F13a1, Pdp1, Cdh7, Cit, Col1a2, Pparg, Ifih1, Akap12,
Lad1, Sgcz, Abca5, H2-Q2, Pcdh11x, Rab3b, Nrep, Kcnk2, Prim1, Cdh12, Bmper, Rorb, Cacnb4, Fat2, Plau, Ptgds, Lgi2, Htr2b, Vsnl1, Hecw1, Ift81, Rasgrf2, Cped1, Evpl, Zfp648,
Gpc6, Hdac9, Slc17a6, Olfm2, Dok5, 4930526A20Rik, Tbc1d30, Nbn, Mef2c, Gcnt4, Zfyve9, Cd99l2, Nova1, Csrnp3, Vmn2r84, Zdhhc22, Tafa2, Ncald, Satb2, Trim66, Satb1, Tshz2, Asap1, Strbp, Aox3,
Hjurp, Ctxn3, Ngb, Aard, Vwc2l, Zkscan16, Rora, Nxpe2, Esyt1, Prmt3, Rps2-ps10, Gria4, Dpp10, Mrc1, Zdhhc15, Dock3, Fam43a, Fmn1, Kcns1, Scn1a, Abcb1a, Cd34, Slc6a20a, Cntn3, Igfbp6,
Ptprd, Sergef, Alms1, Rtl5, Galnt13, Slc7a11, Dlg1, Cux1, Rnf113a1, Kcna2, Plxnd1, Lemd1, Frmd3, Klf6, Sh2d1a, Arhgap29, Casp1, Pcdhb20, Aldh1a2, A930011G23Rik, Samd4, Arl4c, Zfp101, Medag, Gng4,
Hlf, Bend6, BC048546, Gm10557, Lrrc55, Ankrd34c, Ddit4l, Ptgfrn, Ccdc82, Pdzrn3, Arhgef15, Tmem132e, Gm11242, Lrp13, Lama3, Dsc3, Ttbk2, Btbd8, Cntn5, Plxdc2, Fat3, Hrh1, Slc16a3, Pth2r, Inpp4b,
Ovol2, Plxdc1, Mlip, Gpr26, Fhod3, Pknox2, Ntsr1, Syt2, Pam, Kifc5b, Slc25a18, Slc16a7, Terf1, Lama4, Rasa3, Mgat5, Slc39a10, Tnnt2, Ccdc184, Tshz3, Epb41, Nr1d2, Efr3a, Sh2d4b, Rgs17,
Dpy19l1, Gm8116, Lamc2, Rad21, Appbp2, Hs6st3, Gm8108, Ank1, Casz1, Atp10b, Dusp26, Npy1r, Col23a1, Rnf144b, Camk2d, Ppef2, Grm4, Cux2, Tenm3, Stxbp1, Glcci1, Slc38a1, Camk2n2, Edil3, Ppp1r3c

Gene list: Glutamate Exchanger Xct Resilience GSE103435 1
Study: GSE103435
